# BAZ1B

Organism: Homo sapiens
Source: Harmonizome dataset CM4AI KOLF21J CRISPRi Gene Perturbation Atlas
Set type: gene perturbation
Association: gene-gene perturbation associations by differential expression of gene A following perturbation of gene B
Measurement: gene expression by RNA-seq

bromodomain adjacent to zinc finger domain, 1B. This gene encodes a member of the bromodomain protein family. The bromodomain is a structural motif characteristic of proteins involved in chromatin-dependent regulation of transcription. This gene is deleted in Williams-Beuren syndrome, a developmental disorder caused by deletion of multiple genes at 7q11.23. [provided by RefSeq, Jul 2008] (NCBI Entrez Gene Database, 9031)

Increased expression (189):
EBI3, RFPL2, SLC23A1, OLFM4, ASB12, H3-5, OLIG1, PAX5, DSG3, PLG, PEAR1, TNFSF15, KRT20, HYAL4, NTS, PGBDF, CLDN16, HES3, SFTPB, LCN12, COL2A1, FAM9C, TMEM132C, GPAT2, ACY3,
ZAP70, GALR2, MRC1, JCHAIN, CCN5, NAA11, GPR101, SETSIP, HTD2, DERPC, CCDC9B, CRX, TNNI1, NDST4, IL5, TBX5, GJD2, C9, SAMD11, HSBP1, PCDHGC5, LTF, TUBA4B, GATA2, ACSL5,
IQCF3, ABCC12, APOBEC3H, FOXN4, PKD2L1, FMOD, CCDC92, ZIC4, CELA3A, TXNDC8, ADGRE3, FBXL8, USP26, SLC6A2, MYO7B, SELPLG, ABCC9, FOLR1, TMPRSS11A, GRXCR1, TMEM229B, MAP1LC3C, MAGEB3, TEX101, MAG,
PNLIPRP1, ANXA2R, COQ5, TBC1D10C, PRM1, WFDC9, SLC52A1, PLET1, MAB21L2, SPI1, SMIM45, SMIM35, SLC7A9, CYP8B1, OR56A3, CLDN34, POF1B, DQX1, SERPINB10, ANKRD63, MINDY4B, ANP32D, LYL1, MYLK2, REELD1,
RIPK3, PCDHAC2, PNMA6F, PDK4, DMRTB1, CFP, GPR61, INSM1, IL19, CHI3L2, HOPX, FBXO40, GLO1, LRRC15, CHIT1, LOC124903372, CCL25, GLYATL3, ACADL, SCN3B, CCDC190, ANKRD7, GRAP2, DMRTC2, TNIP3,
KIF18A, H1-8, IL37, CHTF8, PCARE, NLRP8, ZC3H11B, NCF1, OR6B1, ABRA, CLEC20A, WDR77, CD177, SEC22A, SMIM22, MCIDAS, MUCL3, APOB, CIBAR2, FNDC8, PTGDR, SLC24A1, DUSP18, RASD2, UTP23,
SYT11, ZNF30, LRRN2, PLCH1, TBC1D20, CCDC160, GLIS2, GPR12, SEMA3A, MYL6B, SLC39A8, SLC19A1, PRKG1, GGNBP2, ITGB3BP, GLB1L, ITGAV, NIFK, TBC1D10A, KIF23, KIAA1958, USP22, DDX28, IGSF9B, RAN,
NFRKB, DTNB, GALNT6, SMARCD3, FBXO36, STX2, NASP, PHYH, MATN1, ZBTB49, NOL7, SPMIP8, BCKDK, MTRES1

Decreased expression (82):
CHST8 STOML1 NMNAT2 ANXA1 RPL28 NEURL2 GRID1 CNRIP1 CFAP91 SOX7 FAM240C C2orf78 TWIST1 SLC1A2 VPREB3 CD226 ICAM4 ANXA8 TMEM272 LCN10 KCNRG SCNN1G MTTP GAPDHS F5
PVRIG DNAI7 HEATR9 GABRR1 MAMDC4 FAM209A EVI2A PAGE4 TBC1D26 MORN5 ADAM2 DRC1 CAND1 PGRMC1 CAVIN4 ALG11 PMP22 ZNF540 GIP CD248 G0S2 PLB1 P4HB DOK5 UBE3C
PPP1R16B HOGA1 WDR46 HLA-DRB1 CARS2 CLIP3 TXNDC16 NEDD8 POLR1F GNPNAT1 DHX9 ZBED8L ATIC ITPKB CRYBG3 TMEM185B SLC24A4 RPS21-DT SEMG1 P2RX5 KLHDC8A RASSF6 ICAM1 MMP21 CCDC85A
SERPINF2 PPDPF KCTD15 RANBP1 NRXN3 RAD21 TRMT61B
